# LJP006 HCC515 24H-AZD-5438-10

Organism: Homo sapiens
Source: Enrichr library LINCS L1000 Chem Pert
Set type: genes differentially expressed after treatment with a drug or compound
Resource: https://clue.io/

Up-regulated or higher (179):
ABCA1, ACKR3, ADA2, ADD3, ADGRF5, ADIRF, AGT, AIF1, ALDH1A3, ALDH5A1, ANGPTL2, ANO3, AOC1, AP3S1, APLP2, APPBP2, AQP1, ASAH1, ASPN, ATP2C1, BEX1, BHLHE40, CADM1, CAV1, CCL18,
CD302, CD47, CD52, CD86, CD9, CD93, CEACAM6, CES1, CFI, CHI3L1, CLU, COL14A1, COL1A2, COL6A3, COXFA4L2, CPM, CTBS, CTSA, CTSB, CTSS, CXCL8, CYB5A, CYBB, CYLD, CYP2B7P,
CYP2J2, DAB2, DACH1, DSP, ECM1, ECM2, EFNB2, EGR1, EIF5A, EPHA3, EPHX1, FCGRT, FMO2, FOS, FOSB, FRZB, GAP43, GAS2, GAS7, GGH, GNS, GPM6A, GPNMB, GPX3, GSTT1,
GUCY1A1, GUSBP3, HCAR3, HEY1, HGF, HLA-DPA1, HLF, ICAM1, IDS, IFI27, IFI30, IFI6, IFITM1, IGFBP7, IL2RG, IL7R, ISG15, JAG1, KCNQ1, LAMP1, LAMP2, LAMP3, LGALS3, LY86, LYN,
MAFB, MAGT1, MCTP1, ME1, MEF2C, MME, MPPED2, MXI1, MXRA7, NDP, NDRG1, NDUFA3, NR1D2, PAK6, PAM, PCP4, PDGFD, PDK4, PEG3, PELI2, PER2, PHACTR1, PI3, PIGT, PLAU,
PLTP, PLVAP, PTN, RAB11FIP1, RAB2A, RABAC1, RALGDS, RCBTB2, REEP5, RGS5, RNASET2, RPL31, RPS21, RRAGD, SCG5, SCPEP1, SEL1L3, SELENOP, SERINC5, SERPINB2, SERPINF1, SFRP4, SH3YL1, SHANK2, SLC39A4,
SLC39A6, SOX9, SPARCL1, SPRR2B, STC1, STK26, STK39, STT3A, TENM1, TENT5A, THBD, THBS4, THY1, TIMP3, TIPARP, TPD52, TPP1, TSPAN31, TSPAN7, TUSC3, TYROBP, UTP14A, VDAC1, VEGFA, WIF1,
XIST, YWHAZ, ZNF264, ZNF91

Down-regulated or lower (79):
- ADGRG6 (adhesion G protein-coupled receptor G6)
- ALDH1A1 (aldehyde dehydrogenase 1 family member A1)
- ATAD2 (ATPase family AAA domain containing 2)
- ATP1B1 (ATPase Na+/K+ transporting subunit beta 1)
- AURKA (aurora kinase A)
- BLMH (bleomycin hydrolase)
- CANT1 (calcium activated nucleotidase 1)
- CCNA2 (cyclin A2)
- CDC20 (cell division cycle 20)
- CDC25A (cell division cycle 25A)
- CDC6 (cell division cycle 6)
- CDK1 (cyclin dependent kinase 1)
- CENPA (centromere protein A)
- CENPE (centromere protein E)
- CENPU (centromere protein U)
- DCK (deoxycytidine kinase)
- DDIT4 (DNA damage inducible transcript 4)
- DKK1 (dickkopf Wnt signaling pathway inhibitor 1)
- DNAJB1 (DnaJ heat shock protein family (Hsp40) member B1)
- DNAJC9 (DnaJ heat shock protein family (Hsp40) member C9)
- ECT2 (epithelial cell transforming 2)
- EZH2 (enhancer of zeste 2 polycomb repressive complex 2 subunit)
- FEN1 (flap structure-specific endonuclease 1)
- G3BP1 (G3BP stress granule assembly factor 1)
- GABRP (gamma-aminobutyric acid type A receptor subunit pi)
- HOXB7 (homeobox B7)
- HOXC6 (homeobox C6)
- HSP90AA1 (heat shock protein 90 alpha family class A member 1)
- HSPA2 (heat shock protein family A (Hsp70) member 2)
- HSPA8 (heat shock protein family A (Hsp70) member 8)
- HSPH1 (heat shock protein family H (Hsp110) member 1)
- IGFBP4 (insulin like growth factor binding protein 4)
- IMP3 (IMP U3 small nucleolar ribonucleoprotein 3)
- IVNS1ABP (influenza virus NS1A binding protein)
- KEAP1 (kelch like ECH associated protein 1)
- KPNA2 (karyopherin subunit alpha 2)
- KRT15 (keratin 15)
- KRT18 (keratin 18)
- KRT19 (keratin 19)
- KRT7 (keratin 7)
- LAMB1 (laminin subunit beta 1)
- LASP1 (LIM and SH3 protein 1)
- LBR (lamin B receptor)
- LTF (lactotransferrin)
- MAPKAPK2 (MAPK activated protein kinase 2)
- MBNL1 (muscleblind like splicing regulator 1)
- MCM10 (minichromosome maintenance 10 replication initiation factor)
- MKI67 (marker of proliferation Ki-67)
- MRPL12 (mitochondrial ribosomal protein L12)
- MSH2 (mutS homolog 2)
- NASP (nuclear autoantigenic sperm protein)
- NMI (N-myc and STAT interactor)
- NR2F2 (nuclear receptor subfamily 2 group F member 2)
- NUP85 (nucleoporin 85)
- PCNA (proliferating cell nuclear antigen)
- PDE4B (phosphodiesterase 4B)
- PLK1 (polo like kinase 1)
- PRC1 (protein regulator of cytokinesis 1)
- PROM1 (prominin 1)
- PSMG1 (proteasome assembly chaperone 1)
- RARRES1 (retinoic acid receptor responder 1)
- RFC4 (replication factor C subunit 4)
- RGS2 (regulator of G protein signaling 2)
- SEPHS1 (selenophosphate synthetase 1)
- SERPINE2 (serpin family E member 2)
- SFRP1 (secreted frizzled related protein 1)
- SLC38A2 (solute carrier family 38 member 2)
- SMC4 (structural maintenance of chromosomes 4)
- TFAP2C (transcription factor AP-2 gamma)
- TFRC (transferrin receptor)
- TLE1 (TLE family member 1, transcriptional corepressor)
- TMPO (thymopoietin)
- TOP2A (DNA topoisomerase II alpha)
- UCK2 (uridine-cytidine kinase 2)
- UNG (uracil DNA glycosylase)
- USP1 (ubiquitin specific peptidase 1)
- VOPP1 (VOPP1 WW domain binding protein)
- XBP1 (X-box binding protein 1)
- YKT6 (YKT6 vesicular SNARE protein)
